# Hras Selective cardiac induced overexpression of the gene for in male mouse GSE3530 sample 984

Organism: Mus musculus
Source: Enrichr library Gene Perturbations from GEO
Set type: genes differentially expressed after knockdown, knockout, mutation or overexpression of the named gene
Resource: http://www.ncbi.nlm.nih.gov/geo/

Up-regulated or higher (335):
Prnp Col1a2 Rpl35 GM19420 1200016E24RIK Atp1b1 Col5a1 Rasl11b Malat1 Pcolce Cav3 Gm5526 Rps3a1 Tln1 Rpl23 Htra1 Parm1 Lgmn Lox Hspb2 Mt2 Hmgn1 Tnfrsf12a Fstl1 Acot9
Rps28 Dusp6 Niban2 1110002E22Rik Adam9 Cdc42 Cryab Myadm F13a1 Rps16-ps2 Hsp90b1 Wsb2 Rcan1 Fkbp1a Hprt1 Slc25a5 Gm12508 Sprr1a Rpl17-ps9 Ilk Col6a2 Rnh1 Ppib Sdc4 Gpx3
Manf Cfl1 Rps5 Cyb5r3 Mbnl2 Eno1b Gm11847 Kpna2 Rps11 Lgals1 LOC100504949 Cap2 Tspo Cct6a LOC630855 Mfap5 Gpx1 Ldha Postn Rbp1 Ppp1ca Tpm4 Bgn Col15a1 Rpl17-ps10
Rap1b Ereg Ptms Gm10269 Loxl2 Itgb1 C1qa Pdk4 Eef1b2 Rpl15 Bzw1 Nedd4 Ap2m1 Ccdc80 Rpl3 Col8a1 Clic5 Hbegf Gm10268 Eif5a Rpl12 Retreg1 Csrp2 Clic4 Rpsa
S100a10 Hspb1 Gpi1 Rpl11 Flnc Sparc Col3a1 Ctss Mgp Pomp Fat1 Picalm Tent5a Capn2 Anxa2 Rpl4 Abracl Pgk1 Shb Tnc Rrad Gm6788 Col4a1 LHFP Timp1
Rhoc F2r Rtn4 Igfbp7 Ctnna1 Capza1 Crip1 S100a11 Pcna GM20253 Rpl13 Arpc2 Egln3 Loxl1 Wdr1 Anxa5 Rpl10 Col6a3 Pfkp Tgm2 Fhl1 Actr3 Myh7 Des Rps7
Tspan4 Gask1b Rpl34 H3f3b Col4a2 Cd151 E430024C06RIK Snx3 Perp Spcs3 Rpl10a Cnn2 Myo1c Pdlim5 Popdc2 Ywhah Rps23 Rpl27a Rpl35a Tuba1b LOC100048552 LOC100044627 Txn1 Rpl7 Vdac2
Neat1 LOC100503055 Sh3bgrl3 Tmbim1 Dap Lrrc59 Vcl Arln 1200015M12Rik Xirp1 Lamtor3 Calr Chmp4b Uck2 Thbs1 Prg4 Aldh1a2 Actg1 Mrc1 Ppia Ankrd1 Cdh2 Rras2 Egr1 Fbn1
Rps27a Spp1 Sgpp1 Rpl32 Smpx C1qc Pgam1 Eif4a1 Anxa3 Ap3s1 Lyz1 Bicc1 Fn1 Ifi27l2a Msn Rps26 Ctsb Fgl2 Pakap H2az1 Ccl2 Cltc Rps18-ps6 Mt1 Rpl19 Vim
Thbs4 H2ac23 Arhgdia Camk2g Adamts1 Ssr3 Serpina3n Morf4l2 Inpp5a Rplp1 Pabpc1 Fermt2 Acot10 Myl6 Arl6ip5 Atp6v0c Clptm1l Tsc22d1 Ehd4 Akr1a1 Pfn1 Cd34 Clic1 Rac1 Lilrb4a
Anxa1 Ifitm2 Emp1 Gm5805 Plp2 Tmsb4x Ier3 Cttn Col6a1 Clip4 Ccn2 Rbm3 Rhoa Eef1a1 Rpl6 Tcp1 Rack1 Flna Col1a1 Ifitm3 Rpl36al Rpl36a Arpc3 Cct2 Psmd14 Lum
Itga7 Rpl7a Ctsc Gm13363 Lyz2 Prkar1a Nckap1 Hsp90ab1 Phlda1 Serpinb6a Rplp0 Gabarap Pcbp1 Cstb Btg2 Fbln2 Nppa Rps8 S100a6 Gm3579 Scn5a Actn1 Pmp22 Polr2l Ciao2b
Uso1 Calm1 Man1a Actb Rpl13a 3930401B19Rik Lcn2 Nr4a1 Tubb5 Hexa Rps6-ps4 P4hb Rps2 Eif2s3x Grn Gm8225 Cthrc1 Serpinf1 Serpine1 Bhlhe40 Efhd2 Nppb Dusp5 Cavin4 Col5a2
Tuba1a Azin1 Hk1 Clu Meox1 Serpinh1 Rpl37rt C1qb

Down-regulated or lower (265):
Nrap, Sucla2, Atp5pf, Atp5me, Ndufb2, Ndufa13, Ndufa5, Myom1, Uqcrc1, Cavin2, Ogdh, Ndufa1, Ndufa10, Atp5mc3, Mdh1, Plin5, Fitm1, Mov10l1, Ndufs2, Ivns1abp, Cycs, Tnnc1, Atp5mk, Mcrip2, Cox6b1,
Adprhl1, Sod2, Hspb6, Hba-a2, Atp5f1b, Ndufb11, Pdhb, Gpc1, Yipf7, Pfkm, Lmod3, Cox6a2, Slc2a4, Mtfp1, Tnnt2, Idh3g, Mfn1, Cd36, Chpt1, Atp5pb, Ldb3, Myl2, Art1, Idh2, Prdx3,
Pygb, Abcc9, Eef1a2, Uqcrb, Fam174b, Suclg1, Lmod2, Ptgds, Sdhb, Sord, Fhl2, Obscn, Fabp3, Ackr3, Dhrs7c, Uqcrc2, Atp5pd, Etfdh, Dusp1, Ndufv2, Decr1, Cat, Tnni3, Hjv, Mpc1,
Acot13, Tcap, Ak1, Mybpc3, Echs1, Atp5f1c, Ndufa6, Suclg2, Itgb1bp2, Ndufs8, Cox5b, Acta1, Eif4a2, Atp5f1a, Amd1, Ndufc1, Oaz1, Myh6, Myl7, Slc25a34, Etfa, Atp5f1d, Coq9, Ldhb, Ndufb7,
Pxmp2, Atp5mf, 6720475J19Rik, S100a1, Slc25a11, Acyp2, Phyh, Nme2, Gm10221, Ndufb10, Gsn, Higd2a, Ephx2, Cs, Atp5mj, Cpt1b, Txlnb, Egln1, Lpl, Casq2, Sdhc, Hibadh, Cox8b, Actc1, Fsd2,
Ndufb3, Ndufs5, Nnt, Oaz1-ps, Pdha1, Slc25a4, Vdac3, Prxl2b, Mdh2, Aldh6a1, Rhob, Uqcrfs1, Aco2, Lrtm1, Pgam2, Ttn, Ndufb9, Chchd10, Eci1, Myoz2, Ppp1r3c, Ndufs6, Ndufa12, Prpf19, Lpin1,
GM19558, Psap, Prdx5, Glrx5, Fndc5, Cox6c, Ndufa3, Ckm, Atp5po, Gpam, Atp1a2, Rpl3l, Cox7a1, Bsg, Tecr, Cisd1, Map1lc3a, Coq8a, Ndufs3, Acadvl, Eno3, Pdk2, Pink1, Asb2, Cyc1,
Hbb-b1, Pptc7, Ppm1k, Acsl1, Crip2, Ech1, Fxyd1, Ndufa2, Gstk1, Ppa2, Adss1, Ndufa7, Fh1, Ndufa9, Nexn, Ndufv1, Cmya5, Ckmt2, Pln, Hadhb, Fabp4, Gm4076, Mylk4, Trp53inp2, Hadh,
LOC100505088, Cox5a, Ivd, Gatd3a, Ndufs1, Grb14, Acad11, Hopx, Ndufv3, Pygm, Sdha, Apoo, Cox7a2, Ndrg2, Selenop, Slc25a3, Cox4i1, Ndufab1, Atp5mc1, Pah, Slc25a20, Acadm, Asb11, Dynll2, Tmem38a,
Rgs5, Srl, Hcfc1r1, Ndufb4, Etfb, Coxfa4, Dmpk, Ccng1, Vegfb, Ppp2r3a, Vdac1, Hrc, Apobec2, Ndufa8, Sgca, Myl3, Bckdha, Aqp1, Ndufs7, Trim63, Bdh1, Ca14, Bag3, Oxct1, Mgst3,
Uqcr11, Atp5f1e, Myot, Macrod1, Kcnip2, Acat1, Got1, Herpud1, Uqcrh, Fmc1, Ank1, Hadha, Mpc2, Tuba4a, Myzap

Study: GSE3530
